Organism: Homo sapiens
Source: Harmonizome dataset Carcinogenome Chemical Perturbation Carcinogenicity Signatures
Set type: small molecule perturbation
Association: gene-small molecule perturbation associations by differential expression of gene following small molecule perturbation
Measurement: gene expression by L1000 assay

Increased expression (25):
- CYCS (cytochrome c, somatic)
- CCNF (cyclin F)
- P4HTM (prolyl 4-hydroxylase, transmembrane)
- UBQLN2 (ubiquilin 2)
- E2F2 (E2F transcription factor 2)
- LCN2 (lipocalin 2)
- SRC (SRC proto-oncogene, non-receptor tyrosine kinase)
- CCL2 (C-C motif chemokine ligand 2)
- SFTPB (surfactant protein B)
- EVL (Enah/Vasp-like)
- CHN1 (chimerin 1)
- IKZF1 (IKAROS family zinc finger 1)
- PACSIN3 (protein kinase C and casein kinase substrate in neurons 3)
- SLC75A1 (solute carrier family 75 member 1)
- ZNF589 (zinc finger protein 589)
- TREM1 (triggering receptor expressed on myeloid cells 1)
- CHEK2 (checkpoint kinase 2)
- NMU (neuromedin U)
- LOC122526780 (uncharacterized LOC122526780)
- CXCL2 (C-X-C motif chemokine ligand 2)
- BLMH (bleomycin hydrolase)
- GPATCH8 (G-patch domain containing 8)
- TPD52L2 (TPD52 like 2)
- HSPA1A (heat shock protein family A (Hsp70) member 1A)
- PHACTR4 (phosphatase and actin regulator 4)

Decreased expression (22):
NGRN, CCNB2, KDM3A, IARS2, SLC7A5, PCNA, ZNF586, ZW10, PTPN12, CAB39, PRPF4, TLR4, ADI1, ISOC1, FIS1, CPNE3, GOLT1B, SLC25A13, PDHX, PCCB, PCK2, FASTKD5

Set: CRCGN010_HEPG2_24H:J04
2-methyl-2-[4-(1,2,3,4-tetrahydro-1-naphthalenyl)phenoxy]propanoic acid 2.66 um perturbation at 24 h in HEPG2 (Carcinogenome)
